# Genes Up-Regulated In Expression In Cerebellum Of Spinocerebellar Ataxia 7 Mice GSE9914

Organism: Mus musculus
Source: Enrichr library HDSigDB Mouse 2021
Set type: gene signatures collected for Huntington's disease research
Resource: https://www.hdinhd.org/

Genes (14):
Sox7, C2cd2l, Rpl15, Aplnr, Emcn, Ifitm2, Cd93, Srgn, Icam2, Tie1, B2m, Col4a2, Anxa2, Vwf

Study: GSE9914
